# GSE191138_3_v_0_fmo3_mouse

Organism: Mus musculus (genes given as human orthologs)
Source: Harmonizome dataset RummaGEO Gene Perturbation Signatures
Set type: gene perturbation
Association: gene-gene perturbation associations by differential expression of genes across RNA-seq samples from NCBI GEO
Measurement: gene expression by RNA-seq

wt tcdd strain c57bl6/j liver fmo3+/+ vs ko coil strain c57bl6/j liver fmo3 / corn oil vehicle (RummaGEO, )

Increased expression (14):
- ATP7B (ATPase copper transporting beta)
- C1orf74 (chromosome 1 open reading frame 74)
- CAMK2N2 (calcium/calmodulin dependent protein kinase II inhibitor 2)
- CCDC57 (coiled-coil domain containing 57)
- FGD6 (FYVE, RhoGEF and PH domain containing 6)
- GAB1 (GRB2 associated binding protein 1)
- GABRR2 (gamma-aminobutyric acid type A receptor subunit rho2)
- NECAB1 (N-terminal EF-hand calcium binding protein 1)
- PTER (phosphotriesterase related)
- RRAS (RAS related)
- RUNDC3A (RUN domain containing 3A)
- ST6GALNAC6 (ST6 N-acetylgalactosaminide alpha-2,6-sialyltransferase 6)
- STOML3 (stomatin like 3)
- TCEAL3 (transcription elongation factor A like 3)

Decreased expression (70):
- ACP2 (acid phosphatase 2, lysosomal)
- ACP3 (acid phosphatase 3)
- AHRR (aryl hydrocarbon receptor repressor)
- AKR1A1 (aldo-keto reductase family 1 member A1)
- ALDH16A1 (aldehyde dehydrogenase 16 family member A1)
- AP2M1 (adaptor related protein complex 2 subunit mu 1)
- CA2 (carbonic anhydrase 2)
- CCDC171 (coiled-coil domain containing 171)
- CDH18 (cadherin 18)
- CENPL (centromere protein L)
- COL9A2 (collagen type IX alpha 2 chain)
- CYB5A (cytochrome b5 type A)
- CYFIP2 (cytoplasmic FMR1 interacting protein 2)
- CYP1A1 (cytochrome P450 family 1 subfamily A member 1)
- CYP1B1 (cytochrome P450 family 1 subfamily B member 1)
- DMXL2 (Dmx like 2)
- EFCAB5 (EF-hand calcium binding domain 5)
- EXOC3 (exocyst complex component 3)
- F2R (coagulation factor II thrombin receptor)
- FBXW9 (F-box and WD repeat domain containing 9)
- FMO2 (flavin containing dimethylaniline monoxygenase 2)
- FMO3 (flavin containing dimethylaniline monoxygenase 3)
- FNDC9 (fibronectin type III domain containing 9)
- HPGD (15-hydroxyprostaglandin dehydrogenase)
- HSD17B11 (hydroxysteroid 17-beta dehydrogenase 11)
- HSD17B2 (hydroxysteroid 17-beta dehydrogenase 2)
- HTATIP2 (HIV-1 Tat interactive protein 2)
- INSL6 (insulin like 6)
- ISM2 (isthmin 2)
- JAKMIP3 (Janus kinase and microtubule interacting protein 3)
- JMJD1C (jumonji domain containing 1C)
- KIAA0040 (KIAA0040)
- KIAA1549 (KIAA1549)
- KIAA1671 (KIAA1671)
- KMT5B (lysine methyltransferase 5B)
- MAN2B1 (mannosidase alpha class 2B member 1)
- MARS2 (methionyl-tRNA synthetase 2, mitochondrial)
- MOCOS (molybdenum cofactor sulfurase)
- NAGS (N-acetylglutamate synthase)
- NFE2L2 (NFE2 like bZIP transcription factor 2)
- NQO1 (NAD(P)H quinone dehydrogenase 1)
- NUCB1 (nucleobindin 1)
- NUP155 (nucleoporin 155)
- PBDC1 (polysaccharide biosynthesis domain containing 1)
- PCP4L1 (Purkinje cell protein 4 like 1)
- PEPD (peptidase D)
- PGK1 (phosphoglycerate kinase 1)
- PHKB (phosphorylase kinase regulatory subunit beta)
- PKM (pyruvate kinase M1/2)
- PKP1 (plakophilin 1)
- PLA2G12A (phospholipase A2 group XIIA)
- PLOD1 (procollagen-lysine,2-oxoglutarate 5-dioxygenase 1)
- PMM1 (phosphomannomutase 1)
- POMP (proteasome maturation protein)
- PTCD1 (pentatricopeptide repeat domain 1)
- RC3H2 (ring finger and CCCH-type domains 2)
- RIOK3 (RIO kinase 3)
- SEC61A2 (SEC61 translocon subunit alpha 2)
- SELENOK (selenoprotein K)
- SLC39A11 (solute carrier family 39 member 11)
- SLC46A3 (solute carrier family 46 member 3)
- SLC9A8 (solute carrier family 9 member A8)
- TCF7L2 (transcription factor 7 like 2)
- TFIP11 (tuftelin interacting protein 11)
- TMEM209 (transmembrane protein 209)
- TMEM62 (transmembrane protein 62)
- TMEM86B (transmembrane protein 86B)
- TMTC2 (transmembrane O-mannosyltransferase targeting cadherins 2)
- TUBA8 (tubulin alpha 8)
- UGDH (UDP-glucose 6-dehydrogenase)

Study: GSE191138
Link: https://rummageo.com/term-search?q=GSE191138
